Organism: Homo sapiens
Source: Harmonizome dataset Carcinogenome Chemical Perturbation Carcinogenicity Signatures
Set type: small molecule perturbation
Association: gene-small molecule perturbation associations by differential expression of gene following small molecule perturbation
Measurement: gene expression by L1000 assay

Increased expression (13):
- KLHL21 (kelch like family member 21)
- OLFML2B (olfactomedin like 2B)
- MINDY1 (MINDY lysine 48 deubiquitinase 1)
- ACAA1 (acetyl-CoA acyltransferase 1)
- VGLL4 (vestigial like family member 4)
- FZD7 (frizzled class receptor 7)
- RBP4 (retinol binding protein 4)
- NCK1 (NCK adaptor protein 1)
- KIF23 (kinesin family member 23)
- VPS28 (VPS28 subunit of ESCRT-I)
- TOMM34 (translocase of outer mitochondrial membrane 34)
- MIA (MIA SH3 domain containing)
- DCP2 (decapping mRNA 2)

Decreased expression (22):
- SLC7A5 (solute carrier family 7 member 5)
- TM9SF3 (transmembrane 9 superfamily member 3)
- CYCS (cytochrome c, somatic)
- CDC20 (cell division cycle 20)
- ELOVL1 (ELOVL fatty acid elongase 1)
- PRUNE2 (prune homolog 2 with BCH domain)
- LSM5 (LSM5 homolog, U6 small nuclear RNA and mRNA degradation associated)
- GRN (granulin precursor)
- PPCS (phosphopantothenoylcysteine synthetase)
- BASP1 (brain abundant membrane attached signal protein 1)
- TIMELESS (timeless circadian regulator)
- EXO5 (exonuclease 5)
- LOC107986346 (mitochondrial import receptor subunit TOM7 homolog)
- HSPA1A (heat shock protein family A (Hsp70) member 1A)
- CCS (copper chaperone for superoxide dismutase)
- ATP4B (ATPase H+/K+ transporting subunit beta)
- FCER1G (Fc epsilon receptor Ig)
- TKT (transketolase)
- CBLIF (cobalamin binding intrinsic factor)
- SLAMF1 (signaling lymphocytic activation molecule family member 1)
- TRIM58 (tripartite motif containing 58)
- GABRB1 (gamma-aminobutyric acid type A receptor subunit beta1)

Set: CRCGN017_MCF10A.TP53.M_24H:H20
1,3-propane sultone 33.43 um perturbation at 24 h in MCF10A.TP53.M (Carcinogenome)
